Organism: Homo sapiens
Source: Harmonizome dataset Tahoe Therapeutics Tahoe 100M Perturbation Atlas
Set type: drug perturbation
Association: gene-drug perturbation associations by differential expression of gene following drug perturbation
Measurement: gene expression by RNA-seq

Increased expression (100):
- SEMA3C (semaphorin 3C)
- BACE2 (beta-secretase 2)
- LMO7 (LIM domain 7)
- EGFR (epidermal growth factor receptor)
- DSCAM (DS cell adhesion molecule)
- ITGA2 (integrin subunit alpha 2)
- PITPNC1 (phosphatidylinositol transfer protein cytoplasmic 1)
- AKAP13 (A-kinase anchoring protein 13)
- SLTM (SAFB like transcription modulator)
- CD55 (CD55 molecule (Cromer blood group))
- BCAR3 (BCAR3 adaptor protein, NSP family member)
- NDRG1 (N-myc downstream regulated 1)
- RAD51B (RAD51 paralog B)
- FNIP1 (folliculin interacting protein 1)
- HERC4 (HECT and RLD domain containing E3 ubiquitin protein ligase 4)
- TJP1 (tight junction protein 1)
- MAP3K5 (mitogen-activated protein kinase kinase kinase 5)
- MYCBP2 (MYC binding protein 2)
- MYO1E (myosin IE)
- GSK3B (glycogen synthase kinase 3 beta)
- ZEB1 (zinc finger E-box binding homeobox 1)
- PM20D1 (peptidase M20 domain containing 1)
- HSPA5 (heat shock protein family A (Hsp70) member 5)
- EZR (ezrin)
- AGO2 (argonaute RISC catalytic component 2)
- PALLD (palladin, cytoskeletal associated protein)
- ATXN1 (ataxin 1)
- SAMD4A (sterile alpha motif domain containing 4A)
- PRKCSH (PRKCSH beta subunit of glucosidase II)
- ATP2B1 (ATPase plasma membrane Ca2+ transporting 1)
- SPIDR (scaffold protein involved in DNA repair)
- SMAD2 (SMAD family member 2)
- PHLDB2 (pleckstrin homology like domain family B member 2)
- BABAM2 (BRISC and BRCA1 A complex member 2)
- THSD4 (thrombospondin type 1 domain containing 4)
- GALNT2 (polypeptide N-acetylgalactosaminyltransferase 2)
- ANO6 (anoctamin 6)
- DDX17 (DEAD-box helicase 17)
- ROBO2 (roundabout guidance receptor 2)
- OFD1 (OFD1 centriole and centriolar satellite protein)
- FLNB (filamin B)
- SOS1 (SOS Ras/Rac guanine nucleotide exchange factor 1)
- MARK3 (microtubule affinity regulating kinase 3)
- SLCO1B3 (solute carrier organic anion transporter family member 1B3)
- RPS6KA3 (ribosomal protein S6 kinase A3)
- ITCH (itchy E3 ubiquitin protein ligase)
- VCL (vinculin)
- PPP2R2A (protein phosphatase 2 regulatory subunit Balpha)
- SLC7A2 (solute carrier family 7 member 2)
- MYOF (myoferlin)
- NPAS2 (neuronal PAS domain protein 2)
- NPEPPS (aminopeptidase puromycin sensitive)
- FRY (FRY microtubule binding protein)
- HNRNPC (heterogeneous nuclear ribonucleoprotein C)
- MTUS1 (microtubule associated scaffold protein 1)
- SUPT6H (SPT6 homolog, histone chaperone and transcription elongation factor)
- BTBD9 (BTB domain containing 9)
- ERC2 (ELKS/RAB6-interacting/CAST family member 2)
- SNX9 (sorting nexin 9)
- DOCK4 (dedicator of cytokinesis 4)
- SMURF1 (SMAD specific E3 ubiquitin protein ligase 1)
- STEAP4 (STEAP4 metalloreductase)
- UBE2R2 (ubiquitin conjugating enzyme E2 R2)
- FZR1 (fizzy and cell division cycle 20 related 1)
- FNDC3B (fibronectin type III domain containing 3B)
- LUC7L2 (LUC7 like 2, pre-mRNA splicing factor)
- ST3GAL1 (ST3 beta-galactoside alpha-2,3-sialyltransferase 1)
- UBE2D3 (ubiquitin conjugating enzyme E2 D3)
- KCNH8 (potassium voltage-gated channel subfamily H member 8)
- LIMA1 (LIM domain and actin binding 1)
- SRGAP1 (SLIT-ROBO Rho GTPase activating protein 1)
- KCNMA1 (potassium calcium-activated channel subfamily M alpha 1)
- DOCK5 (dedicator of cytokinesis 5)
- B4GALT5 (beta-1,4-galactosyltransferase 5)
- APP (amyloid beta precursor protein)
- PDE4D (phosphodiesterase 4D)
- HNRNPA2B1 (heterogeneous nuclear ribonucleoprotein A2/B1)
- KIAA1328 (KIAA1328)
- WDR26 (WD repeat domain 26)
- MARCHF7 (membrane associated ring-CH-type finger 7)
- PPFIBP1 (PPFIB scaffold protein 1)
- RBM15 (RNA binding motif protein 15)
- DDX60 (DExD/H-box helicase 60)
- RALA (RAS like proto-oncogene A)
- BCAS3 (BCAS3 microtubule associated cell migration factor)
- ARB2A (ARB2 cotranscriptional regulator A)
- NCOA3 (nuclear receptor coactivator 3)
- PIBF1 (progesterone immunomodulatory binding factor 1)
- TOP1 (DNA topoisomerase I)
- SRRM2 (serine/arginine repetitive matrix 2)
- ARID4B (AT-rich interaction domain 4B)
- TUT7 (terminal uridylyl transferase 7)
- IGF2BP2 (insulin like growth factor 2 mRNA binding protein 2)
- SECISBP2L (SECIS binding protein 2 like)
- FOXP1 (forkhead box P1)
- ALCAM (activated leukocyte cell adhesion molecule)
- MKLN1 (muskelin 1)
- PDLIM5 (PDZ and LIM domain 5)
- KANSL1 (KAT8 regulatory NSL complex subunit 1)
- SVIL (supervillin)

Decreased expression (100):
NALF1, COL6A3, NAMPT, ADGRB3, FN1, MAML2, IGFBP3, PLAUR, ACTG1, AHNAK, ABI3BP, SOD2, SLC24A3, MDM2, ARHGAP32, SHB, HOMER1, ABHD17C, PLOD2, SLC5A3, GBE1, GLS2, ARIH1, PKM, WARS1,
CEACAM5, HLA-B, CEMIP, LRRFIP1, MICAL2, ZFAND3, ASAP1, BRIP1, RTN4, SIPA1L1, DHRSX, TPT1, COL5A1, DENND4A, MED13L, PDIA3, MEF2A, ANTXR2, CCNY, PAIP2, VMP1, CANX, CALM1, TMEM87A, FRMD5,
SGIP1, RORA, RBM47, SND1, ARFGEF1, MMP1, TPM4, NEDD4L, RPL27A, PGK1, SACK1A, HPCAL1, PAPPA, FAAH2, SLC7A11, LOC112694756, SDC4, AGAP1, RASA2, SPPL3, WSB1, SLC6A14, RSRC2, LRPPRC, GLIS3,
RB1CC1, CD2AP, FTH1, NSD3, PARD3, RPS6KC1, SERPINB1, SBF2, PTPRM, CDH13, APBB2, SLC39A11, TRIO, SPAG9, TRPM7, VTI1A, FAM13A, MIDN, PJA2, LIMCH1, SLC38A1, MAST4, EXOC1, VEGFA, TPR

Gene set: Retinoic acid_NCI-H2122
Retinoic acid perturbation in NCI-H2122 cell line (Tahoe Therapeutics)
